Set: Mouse skeletalmusclesatellitecell 3 months vs 20 months GSE47104 aging:188
Species: Mus musculus
Database: Enrichr library Aging Perturbations from GEO
Study: GSE47104
Set type: genes differentially expressed between older and younger samples
Resource: http://www.ncbi.nlm.nih.gov/geo/

Up-regulated or higher (172):
1700007E05Rik, 2810408I11Rik, 3010003L21Rik, 3100003M19Rik, 3830403N18Rik, 3830408D07Rik, 4930551O13Rik, 4930579H20Rik, 5830458C19Rik, 5930436O19Rik, 6030451C04Rik, 6720403M19RIK, 9430013L14Rik, 9430034N14Rik, A130078K24Rik, A430105D02Rik, A430108E01RIK, AA407175, AA408650, Aass, Adh1, Afg2a, AI194348, AI256396, AI314760,
AI316844, AI464196, Akr1c14, Armcx2, Atp6ap1, AU015603, AU022537, AU041474, BB163080, Bex3, Birc2, Btla, C430003N24Rik, Cables2, Ccl22, Ccl5, Cd3d, Cd3g, Cd69, Cd96, Cdhr1, Cirbp, Cldn11, Clec4d, Cnot6,
Ctla2a, Ctsw, Cxcl3, Cxcr3, D030063E12, D15Wsu126e, D230040J21Rik, D2Ertd612e, Dancr, Cr2, Dgkk, E330018D03RIK, Eme1, Enkur, Entpd2, Erh, F2r, F630007L15Rik, Fam120aos, Fat1, Ferry3, Ftsj3, Gfi1, Gimap4, GM20066,
Gm20083, Gm2590, Gm2682, Gm2897, Gm8369, Hmgb3, Hmgn3, Hoxb5os, Idi1, Ifit2, Igfbp1, Igkv6-23, Iglc2, Iglc3, Il18r1, Il2rg, Il6, Itgb8, Jchain, Lax1, Lig1, Lmo4, LOC100038947, LOC552906, LOC553090,
LOC73899, Macroh2a2, Magohb, Mak16, Map4k3, Mbip, Mcm4, Mcpt2, Mgp, Mir155, Mmp19, Mppe1, Mpz, Ms4a4b, Ms4a4d, Msantd2, Mydgf, Myf5, Myl9, Naalad2, Nipsnap3b, Nol10, Myc, Nrbp2, Ogn,
Ormdl1, Osmr, Pakap, Pax7, Pdia4, Pdpn, Phrf1, Plac8, Plcd3, Plcxd2, Rbp4, Postn, Ppic, Prpsap2, Ptgir, Ptpra, Rgs1, Rgs5, Rnf125, Rpf1, Rsph9, Scg5, Sirt1, Slc2a1, Slc30a5,
Slc66a3, Snhg3, Sp100, Srsf12, Stard3nl, Thada, Tmem198b, Tmem234, Tmem243, Tnfaip6, Tnfrsf18, Tshz3, Usp11, Vasn, Vps33b, Xist, Xlr4b, Xpc, Yrdc, Zdhhc13, Zfp65, Zfp868

Down-regulated or lower (428):
1110002E22Rik, 2310002L09Rik, 2310040G24Rik, 2310061I04Rik, 2310065F04Rik, 2610027H17Rik, 2900076A07Rik, 4930429F24Rik, 6720407P12Rik, 6720427H10Rik, 8030498B09Rik, 9330159F19Rik, A230061C15Rik, Aamdc, Abcb4, Abra, Acadm, Acadvl, Acta1, Actc1, Actn3, Acyp1, Acyp2, Adgre1, Adsl,
Adss1, Afg2b, Agl, AI839979, Aip, Aldh6a1, Alkbh8, Alpk3, Ampd1, Ankrd23, Ankrd46, Apoo, Arhgap20, Arl3, Asb11, Asb14, Asb15, Asb2, Asb8, Atf5, Atg10, Atp1b2, Atp2a1, Atp5mj, Atp5po,
Atpaf1, Atxn1, AU015263, AW050198, Bex1, Bnip3, Borcs6, Bpgm, C030014I23Rik, C1qa, Cap2, Casp8ap2, Casq1, Cavin4, Cbr4, Ccdc146, Ccdc43, Ccdc90b, Ccdc91, Ccndbp1, Ccng1, Ccnk, Ccz1, Cd209d, Cd209f,
Cdc34, Cebpzos, Cep19, Chchd10, Chil3, Chlsn, Cisd1, Ckm, Ckmt2, Clec10a, Clec4a3, Clec4b1, Cmbl, Cmya5, Cnst, Coprs, Coq2, Cox7a1, Cox8b, Cpeb1os1, Ctdp1, Ctxn3, Cyb5b, Cyb5r4, Dbt,
Ddit4l, Dennd4c, Depdc7, Dhrs3, Dhrs7c, Dlat, Dnajb2, Dnajb5, DUSP13, Dusp23, Dusp26, Dusp6, Dync1li2, Dyrk2, Eci2, Eef1a2, Emg1, Eno3, Enpep, Faf1, Fbp2, Fbxo32, Fbxo45, Fbxw5, Fech,
Fez2, Filip1, Fsaf1, Fsd2, Fundc1, Fundc2, Fxyd1, Gapdh, Gatad1, Gatd3a, Gm14326, Gm14419, Gm14434, Gm16364, Gm7582, Gm9790, Gnpat, Golga4, Gpi1, Gpx7, Gstm5, Gstp1, Gzma, H19, Hacd1,
Hadh, Hagh, Hcfc1r1, Heph, Higd1a, Higd2a, Hoxc10, Hoxd8, Hoxd9, Hsdl1, Hspb6, Hspb7, Hycc1, Ift140, Immp1l, Iqschfp, Irs1, Itgb1bp1, Itgb1bp2, Ivd, Jph1, Jph2, Jtb, Kazald1, Kcmf1,
Kctd15, Kctd9, Kdg4, Klhl12, Klhl30, Klhl40, Klhl41, Klhl7, Kti12, Lage3, Ldb3, Lgalsl, Tbx1, Lmod2, Lmod3, LOC100040601, LOC100502705, LOC100504348, Lrrc20, Lrrc39, Lsm14b, Lynx1, Macrod1, Man1c1, Map2k6,
Map3k20, Mb21d2, Med20, Med28, Mettl4, Mgl2, Micu3, Mief2, Milr1, Mkrn2, Mlf1, Mlip, Mmachc, Mmadhc, Mrln, Mrps21, Mrtfa, Msrb2, Msrb3, Mss51, Mta2, Mterf4, Mtif2, Mtpap, Mtus1,
Mtx2, Mybpc1, Mybpc2, Myf6, Myh1, Myh2, Myh4, Myh7, Myl1, Myl2, Mylk4, Myom1, Myot, Myoz1, Myoz2, Mypn, Ncbp2as2, Ndrg2, Ndufa3, Ndufa5, Ndufa9, Ndufaf5, Ndufb10, Ndufc1, Ndufs2,
Ndufs7, Ndufv2, Neb, Nexn, Nfe2l1, Nkiras1, Nrap, Nsun2, Nubpl, Nudt4, Nufip1, Ociad2, Oip5os1, Osbpl11, Osgepl1, P2ry6, Pabpc4, Pacrgl, Pacsin2, Padi2, Palmd, Pcdhb19, Pde6d, Pdhx, Pdk2,
Pef1, Pex7, Pfkm, Pgam2, Phc1, Phf10, Phka1, Phkg1, Phyh, Pigp, Pin4, Pkia, Pkm, Plin4, Pm20d2, Polr2l, Polr2m, Popdc3, Ppargc1a, Ppm1b, Ppm1e, Ppm1l, Ppp1r3c, Ppp2r3a, Pram1,
Prdm4, Prkaa2, Prkag3, Psmc5, Pter, Ptpmt1, Ptpn4, Ptprr, Pygm, Qser1, R3hcc1, Rab28, Rangrf, Rbfox1, Rbm20, Rhoq, Rhou, Rilpl1, Ripply3, Rmdn1, Rnase2a, Rnf6, Rpa3, Rpl3l, Rpp14,
Rsph3b, Rtn2, Rwdd4a, Ryr1, S100a8, Sar1b, Scn4b, Sdhb, Senp3, Sft2d1, Shisa2, Shisa4, Sir2l1, Sirt2, Six1, Slc18a2, Slc25a11, Slc25a16, Slc25a20, Slc25a46, Slc30a4, Slc35b3, Slc45a3, Smarcd3, Smim19,
Smpx, Sms, Smtnl2, Smyd2, Snapc1, Snrnp27, Socs6, Sord, Speg, Srl, Srpra, St6galnac3, Stoml2, Stx4a, Svil, Synm, Synrg, Tab3, Tacc2, Taf12, Tax1bp3, Tbx15, Tcap, Tcea3, Tceal7,
Me1, Tead1, Tes3-ps, Thap11, Thap12, Thumpd1, Tie1, Tigar, Timm8b, Tle5, Tmem117, Tmem126a, Tmem165, Tmem38a, Tmod1, Tmod4, Tnfsf13, Tnnc1, Tnnt1, Tomm6, Trappc2b, Trim63, Trip6, Trir, Tsen15,
Tstd2, Tstd3, Ttll7, Ttn, Tuba8, Txlnb, Ubac1, Ube2d1, Ube2g1, Ube2g2, Ube2q2, Ubl4a, Ufc1, Ufsp2, Ugp2, Uqcr11, Urod, Usf3, Usp39, Vgll2, Vldlr, Vps16, Wdr7, Wfs1, Zfp623,
Zfp938, Zfp946, Zfp955a
